CPC006 RMGI 6H-chaetocin-0.08
Homo sapiens, Enrichr library LINCS L1000 Chem Pert

Set type: genes differentially expressed after treatment with a drug or compound
Resource: https://clue.io/

Up-regulated or higher (76):
ADCY2, ALDH6A1, ALDH9A1, ALDOA, APPBP2, ARIH1, ASRGL1, ATAD2, ATP6V0C, AURKA, BCLAF1, BMAL1, BMP8B, CAPN10, CASKIN2, CCNF, CD44, CDC45, CEND1, CENPC, CHD8, CLEC1B, CNOT8, CORO1A, CPN2,
CRB1, CST8, CUL5, CYP51A1, DHRS7, DICER1, DLK2, DVL1, EDA, EGF, EPOR, ETF1, ETV5, FLAD1, FN1, FOXJ3, FOXO3, FRZB, FXYD5, GADD45A, HADHA, HLF, HLTF, HNRNPA3, HS2ST1,
HSPH1, IFI44L, IGHM, ITCH, JUN, LDAH, MIF, MNAT1, NTRK2, OPTN, PCK2, PKLR, PMS2P1, POU5F1P4, PPP1R7, PPWD1, PRB1, PTK2B, S100A13, SEC22B, SLC14A2, SLC25A46, TOR1AIP1, UBE3C, UFM1,
ZNF586

Down-regulated or lower (50):
CHIC2, NRG1, GNL3L, LINC00574, CAST, IFT122, EIF4B, TLK2, RADX, NRIP3, SKIC2, CASP1, COMT, COL16A1, HTR3A, MYCBP2, KCNQ2, CPNE6, PRPF18, CNOT6, EPHX2, IER3, EIF5A, CLEC7A, CDC42,
RNF19A, SMYD3, KIAA0319L, EAF2, HEATR1, STX1A, HEY1, DNTTIP2, AAK1, CUL9, STAT3, NPBWR2, IFNW1, BPHL, ADGRE5, CLN3, CRIPT, PRRC2C, AP3S2, SYNRG, CACNA1I, ACAA2, CBFA2T2, GPX1, G3BP1
